# dropropizine-5106

Organism: Homo sapiens
Source: Harmonizome dataset CMAP Signatures of Differentially Expressed Genes for Small Molecules
Set type: small molecule perturbation
Association: gene-small molecule associations by differential expression of gene following small molecule perturbation
Measurement: gene expression by microarray

Increased expression (98):
AAMDC ADRA2B ALPK1 APOH ARSD ATN1 ATP6AP2 ATP6V0A2 BCL3 BMP1 CAMK4 CD79B COL1A1 COL8A1 CSF1 CYP1A1 DAGLA DDN DIAPH2-AS1 DOK1 DSTYK EGR2 ENTPD4 EPB41L4B EPHA1
FRS3 GRIK5 GRTP1 GUSBP3 HDAC7 HEMK1 HROB HSPA6 IL16 IL17RB IL1RN INE1 ITGB7 KHSRP KIF25 KLHL24 KLK12 KRT8P12 LDAH LINC03124 LOC100272216 LPCAT4 LRP1 LRP4 LRRC1
LRRC37A3 MAGI2 MAPK7 NAB2 NCKIPSD NDUFA5 NPC1 NPR2 NR2E3 NRN1 OSBPL10 PECAM1 PLXNC1 PPIL2 PRDM9 PRKDC PTPRF RABGAP1 REG1A RGS12 RPS3A RPS6KA2 SARS2 SBNO2 SERGEF
SFTPB SH2D3A SNAPC4 SNRK SYMPK SYT5 TCF12 TFCP2L1 THNSL1 TK2 TLR8 TMC6 TMEM121 TNFSF18 TRMT9B TTLL5 VCL WDR62 ZFP36L2 ZMIZ2 ZNF268 ZNF518A ZNF749

Decreased expression (99):
- ADAM15 (ADAM metallopeptidase domain 15)
- AMDHD2 (amidohydrolase domain containing 2)
- ANKFY1 (ankyrin repeat and FYVE domain containing 1)
- APOL6 (apolipoprotein L6)
- ASCC1 (activating signal cointegrator 1 complex subunit 1)
- B3GNT3 (UDP-GlcNAc:betaGal beta-1,3-N-acetylglucosaminyltransferase 3)
- BEX1 (brain expressed X-linked 1)
- BTF3P12 (basic transcription factor 3 pseudogene 12)
- CARD8 (caspase recruitment domain family member 8)
- CHRM3 (cholinergic receptor muscarinic 3)
- CISH (cytokine inducible SH2 containing protein)
- CXCL3 (C-X-C motif chemokine ligand 3)
- DENND4A (DENN domain containing 4A)
- DNAAF11 (dynein axonemal assembly factor 11)
- EDIL3 (EGF like and discoidin domains 3)
- EFNA3 (ephrin A3)
- EPPK1 (epiplakin 1)
- FBXO2 (F-box protein 2)
- FRS2 (fibroblast growth factor receptor substrate 2)
- GALK1 (galactokinase 1)
- GCNT2 (glucosaminyl (N-acetyl) transferase 2 (I blood group))
- GDAP1 (ganglioside induced differentiation associated protein 1)
- GNA13 (G protein subunit alpha 13)
- GPR176 (G protein-coupled receptor 176)
- GPX2 (glutathione peroxidase 2)
- GTF2A1 (general transcription factor IIA subunit 1)
- H1-6 (H1.6 linker histone, cluster member)
- H2AC17 (H2A clustered histone 17)
- H2BC11 (H2B clustered histone 11)
- HERC3 (HECT and RLD domain containing E3 ubiquitin protein ligase 3)
- HLA-DMA (major histocompatibility complex, class II, DM alpha)
- HOXA1 (homeobox A1)
- HOXA2 (homeobox A2)
- HOXA4 (homeobox A4)
- HOXC4 (homeobox C4)
- IFIT2 (interferon induced protein with tetratricopeptide repeats 2)
- IFIT3 (interferon induced protein with tetratricopeptide repeats 3)
- IL22 (interleukin 22)
- KCNN1 (potassium calcium-activated channel subfamily N member 1)
- KCTD20 (potassium channel tetramerization domain containing 20)
- KLC2 (kinesin light chain 2)
- LPAR3 (lysophosphatidic acid receptor 3)
- LRRK1 (leucine rich repeat kinase 1)
- LY6G5C (lymphocyte antigen 6 family member G5C)
- MAGEF1 (MAGE family member F1)
- MBTPS2 (membrane bound transcription factor peptidase, site 2)
- MED31 (mediator complex subunit 31)
- MFHAS1 (multifunctional ROCO family signaling regulator 1)
- MON1B (MON1 vesicular trafficking associated B)
- MTNAP1 (mitochondrial nucleoid associated protein 1)
- NDE1 (nudE neurodevelopment protein 1)
- NOCT (nocturnin)
- NPM3 (nucleophosmin/nucleoplasmin 3)
- OR7E47P (olfactory receptor family 7 subfamily E member 47 pseudogene)
- OSR2 (odd-skipped related transciption factor 2)
- OVGP1 (oviductal glycoprotein 1)
- PACS1 (phosphofurin acidic cluster sorting protein 1)
- PAK3 (p21 (RAC1) activated kinase 3)
- PARP3 (poly(ADP-ribose) polymerase family member 3)
- PDK1 (pyruvate dehydrogenase kinase 1)
- POLL (DNA polymerase lambda)
- PPP1R9A (protein phosphatase 1 regulatory subunit 9A)
- PRKG2 (protein kinase cGMP-dependent 2)
- PSENEN (presenilin enhancer, gamma-secretase subunit)
- PTPRS (protein tyrosine phosphatase receptor type S)
- R3HCC1L (R3H domain and coiled-coil containing 1 like)
- RAC3 (Rac family small GTPase 3)
- RBMS3 (RNA binding motif single stranded interacting protein 3)
- RIGI (RNA sensor RIG-I)
- RNF126P1 (ring finger protein 126 pseudogene 1)
- RSPH14 (radial spoke head 14 homolog)
- SENP7 (SUMO specific peptidase 7)
- SLC14A1 (solute carrier family 14 member 1 (Kidd blood group))
- SLC35F6 (solute carrier family 35 member F6)
- SPRYD7 (SPRY domain containing 7)
- STAG3 (STAG3 cohesin complex component)
- STK16 (serine/threonine kinase 16)
- SUV39H2 (SUV39H2 histone lysine methyltransferase)
- TBX19 (T-box transcription factor 19)
- TFAP4 (transcription factor AP-4)
- TMEM209 (transmembrane protein 209)
- TOP6BL (TOP6B like initiator of meiotic double strand breaks)
- TRIM25 (tripartite motif containing 25)
- ULBP2 (UL16 binding protein 2)
- USP20 (ubiquitin specific peptidase 20)
- USP27X (ubiquitin specific peptidase 27 X-linked)
- WDR18 (WD repeat domain 18)
- WDR25 (WD repeat domain 25)
- ZFP30 (ZFP30 zinc finger protein)
- ZKSCAN3 (zinc finger with KRAB and SCAN domains 3)
- ZNF10 (zinc finger protein 10)
- ZNF197 (zinc finger protein 197)
- ZNF205 (zinc finger protein 205)
- ZNF225 (zinc finger protein 225)
- ZNF33B (zinc finger protein 33B)
- ZNF41 (zinc finger protein 41)
- ZNF428 (zinc finger protein 428)
- ZNF510 (zinc finger protein 510)
- ZNF671 (zinc finger protein 671)
